Set: Rock1 INHIBITION mouse GSE25829 sample 488
Species: Mus musculus
Database: Enrichr library Single Gene Perturbations from GEO
Study: GSE25829
Set type: genes differentially expressed after knockdown, knockout, mutation or overexpression of the named gene

Up-regulated or higher (7):
- Traf1 (TNF receptor-associated factor 1)
- Ppm1k (protein phosphatase 1K (PP2C domain containing))
- Mtss1 (MTSS I-BAR domain containing 1)
- Rnu6 (U6 small nuclear RNA)
- Tmie (transmembrane inner ear)
- Cpeb2 (cytoplasmic polyadenylation element binding protein 2)
- Etfbkmt (electron transfer flavoprotein beta subunit lysine methyltransferase)

Down-regulated or lower (593):
Rab3ip, Runx1, Ets1, Mcam, Gnl3, Chst3, Bcl2l1, Rassf1, Klf5, Gbx2, Zfp143, Ddit4l, Loricrin, Rasa2, Yod1, Zfp770, Cebpb, Pptc7, Zbtb7c, Nop56, Nup62, Traf6, Ubox5, Rasl11b, Mars2,
Arc, Nhlrc1, Maff, Hps6, Acat2, Senp2, Nop2, Srxn1, Orc5, Fezf2, Fbxo33, Zfp263, Rae1, Pias1, Ch25h, Smarcad1, Sox8, Kat14, AI837181, Cdc42ep3, Zfp691, Pvr, Tob1, Pde12, Hmox1,
Dennd3, Foxg1, Zbtb24, Zfp710, Vangl1, Zkscan14, Foxo1, Pus3, Eepd1, Rcl1, Cdca7, Map3k14, Sdad1, Hs3st3a1, Bmal1, Dyrk3, Tmem185b, Pramel12, Zfp36, Katnbl1, Fbxl14, Riok1, Zfp747, Dhcr7, Mnmip1,
Msx2, Ddx28, Fam167a, Map3k11, Cdt1, Eif4enif1, Zkscan4, Zfp644, Fhip2a, Sema4b, Zfp3, Elovl6, Egr1, Lysmd4, Ell, Eva1a, Mdm2, Arhgap22, Hs6st1, Zswim1, Alkbh4, Nedd9, Aatk, Nxt1, Amotl2,
Dlx2, Vegfa, Pdcd2, Irx3, Cdc25a, Smad6, Dok1, Rhou, Gch1, Mapkapk3, Jun, Pdp2, Foxc1, Tefm, Ccn4, Stk40, Zfp623, Zfp574, Ndel1, Trim47, Kdm6b, Nfkbiz, Aftph, Cited2, Grwd1,
Vstm2b, Irs2, Smn1, Id1, Trib2, Dusp6, Pmvk, Brix1, P2ry6, Ubtd1, Kbtbd2, Zfp597, Tmem11, Morc2a, Iffo2, Rgs17, Kcnf1, Ccn2, Pdlim7, Ndufaf4, Zcchc14, Bag5, Hsd17b7, Rnf19a, Atosb,
Errfi1, Pik3cb, Thap7, Bud13, Spsb2, Rpp25l, Trmt10c, Fbxo34, Zfp46, Rmp24, Trmt61a, Zfx, Dusp16, Josd1, Nfkbia, Pcgf1, Cyp51, Syt4, Arl4c, Nrbf2, Gse1, Psmg3, Zfp58, Notch1, Tut1,
Egr4, Fzd7, Prdm4, Fzd8, Exo5, Tcf7l1, Tgfbr1, Cstf1, Atf4, Sertad4, Kat5, Pdgfa, Herpud1, Slc35e4, Zc3h10, Nelfa, Prmt6, Nop58, Pithd1, Gata2, Ifrd1, Zfp764l1, Sqle, Fdps, Ntmt1,
Slc66a1, Igsf9, Pom121, Sgk1, Klhl21, Zbtb2, Dlx1, Rnf113a2, Med8, Ldlr, Metap1, Syvn1, Ep300, Ippk, Zbtb39, Ddit3, Fam222b, Klf3, Sertad1, Gmppb, Med7, Slc25a25, Ddit4, Plk2, Skil,
Rpp38, Rabgef1, Tbc1d10a, Id2, Ier3, Etaa1, Fiz1, Cmtr2, Rusc2, Rasl11a, Ddx27, Cttnbp2nl, Lbr, Creb3l2, Kti12, Lamc1, Cdca4, Zfp94, Sertad3, Lmtk2, Bcar1, Mvd, Map2k4, Plk3, Zfp672,
Brpf1, Lmna, Nlk, Vgf, Tirap, Plagl2, Eif1a, 4930453N24Rik, Dbr1, Adnp, Rfxap, Sphk1, Rnf113a1, Irak2, Flrt3, Nifk, Dtx2, Fst, Fastkd5, Zfp637, Id3, Zbtb7a, Edn1, Nupr1, Zfp763,
Phc2, Fastkd3, Tbk1, Notum, Cish, Ptpn12, Zfp12, Coa4, Zfp639, Ngdn, Adamts1, Mios, Dusp1, Nab2, Acta1, Rbak, Ahdc1, Pim3, Pdgfb, Epc1, Gtf2h1, Luzp1, Srf, Aacs, Csrnp2,
Zfp105, Vps18, Yju2b, Msmo1, Nrf1, Mterf1a, Flcn, LTO1, Snx11, Zkscan6, Rrp15, Slx9, Gpr19, Zdhhc13, Thumpd1, Pdk4, Vasn, Proser1, Kmt5b, Zfpm1, Mlycd, Brf2, Junb, Stac, Zfp362,
Slc35c1, Map2k3, Tnrc6a, Dab2ip, Sox21, Mkrn3, Srfbp1, Eid2, Utp4, Phactr4, Fbxo30, Zfp281, Rflna, Sertad2, Sox7, Sox9, Rai14, P2ry1, Ddx20, Phlda1, Cxcr4, Dusp7, Noct, Gadd45a, Casc3,
Topors, Fbxo32, Chac1, Zfp35, Col4a2, Tob2, Tbp, Fibcd1, Ppcs, Zfp39, Scg2, Riox1, Lif, Stk17b, Bmp4, Kin, Fam181b, Sox2, Hmga1, Lamc2, Zxdc, Hbp1, Mphosph6, Insig1, Map3k1,
Syn2, Mak16, Mcl1, Usp47, Bcl6, Fjx1, Bdnf, Mapk6, Snx16, Nuak1, Sh3bp2, Hr, Lpin1, Smad1, Kctd15, Phospho2, Polr1c, Ets2, Klf4, Adgra1, Mfsd2a, Dusp4, Tnfrsf12a, Hk2, Zfp27,
Rab40c, Ppp1r3c, Cwc22, Gldn, Tatdn2, Osgin1, Gemin4, Bcor, Socs5, Btg1, Pik3r1, Tent4a, Pes1, Zfp64, Ptx3, Rnf4, Dmrta2, Il11, Itpkc, Larp6, Usp2, Faap100, Zfp472, Midn, Lss,
Epc2, Nup42, Zfp954, Hspb1, Mat2a, Zfp869, Zfp212, Cdr2, Cdk5r1, Sirt1, Zbtb17, Gar1, Slc66a2, Mob3a, Siah1a, Obi1, Snora65, Fam53c, Gucd1, Fem1b, Mrm1, Fhl2, Diras2, Wnt7a, Bag3,
Snip1, Rnd3, Fnip1, Tbc1d1, Spsb1, Senp8, Vps37b, Zfp24, Garre1, Il6ra, Smug1, Yrdc, Otx1, Zscan12, Stard4, Klf16, Fam110a, Zfp41, Slx4, Fhdc1, Ppm1d, Ccdc85b, Zyx, Scx, Nmd3,
Pelo, Enc1, Rgs16, Nob1, Ppp1r15a, Dlk1, Lzts2, Areg, Bcl2l11, Nr2c2ap, Vma22, Pcyt2, Clcf1, Gadd45b, Bahd1, Papolg, Tigd2, Gdf15, Taf5l, Ints12, Zfp655, Exosc4, Plekhf2, Eva1c, Gtpbp4,
Tmem41b, Rnf182, Hbegf, Dtwd1, Mrm3, Exosc6, Nog, Pdcd7, Klf6, Chst8, Egr2, Idi1, Brd2, Chchd4, Dok4, Ccn1, Wdr74, Ankrd54, Lpar6, Relb, Plekhf1, Arf6, Nfil3, Socs3, Plcd3,
Coq10b, Ythdf2, Dnajb1, Rbm48, Msx1, Rnf8, Kcnc4, Acsl3, Zfp451, Xbp1, Zfp87, Mcat, Ccno, Net1, Atg16l1, Fosl1, Zswim4, Ccdc174, Irf1, Hgh1, Med18, Pygo2, Klf9, Siah2, Leng9,
Plekhg2, Rhob, Pcgf5, Cxcl10, Kcnk13, Mad2l1bp, Zbtb21, Smtn, Bet1l, Ngf, Ncbp3, Mtnap1, Pias4, Nav1, Nmu, Phlda3, Gfpt2, Snrk, Atf3, Med26, Ankrd49, Polr1g, Kctd5, Bhlhe40, Mllt11,
Hilpda, Limk2, Klf2, Ccdc86, Rin1, Zfp282, Hmgxb3, Ppp4r3a, Sec24b, Gspt2, Hexim1, Zfp592, Zfp213, Tprn, Micall2, Sde2, Tgif1, Itga5
